Organism: Homo sapiens
Source: Harmonizome dataset LINCS L1000 CMAP Signatures of Differentially Expressed Genes for Small Molecules
Set type: small molecule perturbation
Association: gene-small molecule associations by differential expression of gene following small molecule perturbation
Measurement: gene expression by L1000 assay

Increased expression (168):
GHR, TUSC3, SHANK2, CDKN2C, ISG15, COLEC12, DCTD, IFI30, CDKN1C, DAPK1, NENF, GUSBP3, SSR4, SCP2, SLC39A4, MAFB, PDK4, EGR1, SERPINE1, GTF2H2B, PLPBP, ADD3, DNAJC6, TFPI, SYBU,
ENOSF1, CCN2, SLC25A36, PROS1, CCN1, SERPINA3, MT2A, RBP1, MT1X, IL6, MSX1, BHLHE40, ALDH1A3, NDUFA1, MAOA, TMSB15A, FRY, REEP5, FOLR1, AKR7A3, EPHX1, CTSL, MT1G, ECM1, ANKRD10,
FHL2, CAV1, ADIRF, RNMT, GADD45B, HMOX1, ALDH5A1, SLC25A5, ALDH6A1, BACE2, ARHGAP29, GATM, GPNMB, SHTN1, NR4A1, IGFBP7, CYFIP2, SFN, FUCA1, MLF1, GPX3, ATF3, SMAD3, PLAGL1, PRAME,
SORD, IGFBP2, MN1, MAN2B2, CDKN1A, CCND1, TGFBR3, NR4A2, GOLM1, FGFR4, AP2S1, UQCRQ, IFI27, RGS1, PENK, ADH1B, ITM2A, LRPAP1, TSPAN7, RCAN1, IL6ST, IER3, SELENOP, DECR1, NDUFS8,
MT1HL1, NDUFB2, ADAMTS1, ANKRD36B, FOSB, ST7, IFITM2, VAT1, MT1F, AXL, HLTF, TSPAN31, PLA2G2A, POLR2L, EGR3, MEG3, MT1E, IFI6, AQP1, HLA-E, EIF5A, GUK1, SAT1, GP2, AKR7A2,
ATOX1, MZT2A, TFPI2, IFITM1, ENPP4, THBD, CD47, FOS, NMU, PPP1R14B, UCHL1, TNFAIP3, LAMP2, TNNT1, CTTN, GFUS, THBS4, AOX1, PFN2, LEF1, NR4A3, MT1H, APOLD1, CXCR4, MS4A4A,
TTC3, 1060P11.3, AAMDC, ZBTB20, ASMTL, ASAH1, DRAP1, STC1, TFF3, TSPAN3, MYL6B, PCCB, RPL31, ABAT, SLC75A1, LAMP1, STXBP2, FOSL1

Decreased expression (97):
CSTF1, CHEK2, CHST2, CXCL14, NXN, IGHM, GTPBP8, PSMD11, MSMB, CDC42EP3, CRYBG1, PANK2, CCNA2, LBR, GRWD1, CEACAM1, SLC2A3, KRT15, NUP62, GINS1, RNPS1, CAST, TFRC, MREG, JMJD6,
RIN2, NUP85, SYNCRIP, NET1, BTBD3, CEACAM5, TRIM29, TNFRSF11B, TMPO, ATP1B1, MCM4, HOXB2, SPINK1, ST6GAL1, PIP4K2B, SMAD1, PSMD3, GPX2, CHAC1, SUPV3L1, FGFR2, SCAND1, ADGRG2, ZNF217, ATF5,
G3BP2, GNE, RAE1, MPZL2, CDC25B, GZMA, PAXIP1, FCGBP, POLE2, S100A8, KRT13, PACSIN2, IL1R2, CSE1L, HPGD, ACTG2, UBE3C, YBX3, UMPS, PDHX, SHB, FEN1, SUV39H1, TMX4, PCNA,
FCER1A, SLC16A3, HOXA5, USP1, S100A7, HSPA8, TLE1, RBM38, CDC25A, ERBB2, XBP1, LASP1, PTGER2, SWAP70, MSL1, TMEM97, HSPA1A, TRAPPC3, CHN1, PDZRN3, CASD1, SNRPB

Gene list: BRD-K19220233_JNK-9L_HT29_24_h_10_um
